Prednisone-68 mg/kg in CMC-Rat-Kidney-3d
Rattus norvegicus, Enrichr library DrugMatrix

Set type: genes differentially expressed in rat or human cells and tissues after a compound
Resource: https://ntp.niehs.nih.gov/drugmatrix/

Up-regulated or higher (287):
Wls, Spp2, Clk4, Cryz, Emc10, Src, Zfand6, Plpp5, Ivns1abp, Irf7, Pttg1ip, Zfx, Zfp36l2, Btg2, Sert1, Dpp4, Cndp1, Osgin1, Nfe2l2, Nr1d2, Slc3a1, Dusp5, Fcgrt, Slc22a1, Gatm,
Psma5, Rpl10, Sptlc1, Mrps33, Gstp1, Smim7, Cryab, Cxxc5, Trappc2, Gdf15, Vdr, Minpp1, Tmem252, Bhlhe41, Hnmt, Cdh1, Anxa1, Egr2, Arl6ip5, Cpt1a, Dusp7, Oplah, Ythdf3, Pklr, Coq3,
Pgam1, Hmga2, Cltc, Hspa4, Vmp1, Enpep, Pcbp1, Slc2a5, Plpp3, Fbxo9, Rab11a, Sptbn1, Gstm1, Gsta3, Hk1, Gars1, Nat8f3, Pck1, Gpr21, Comt, Fmo1, Tmem51, Ier2, C13h1orf115, Ces1c, Atp1b1,
Acy1, Sik1, Sypl1, Galnt11, Galnt2, Plpbp, Fat1, Egr1, Raly, Id3, Slc3a2, Mapk6, Hsd11b2, Rpl39, Use1, Mrpl41, Ncbp1, Tspan8, Exosc5, Pyroxd2, Cycs, Dstn, Hadh, Ccl2, Nherf1,
Txnip, Adora3, Urod, Cdc42, Ibsp, Eif2s1, Rps11, LOC302085, P4hb, Arf4, Glul, Sdhb, Atp5mc3, Ube2j2, Uap1l1, Flna, Calm3, Pccb, Eif4a1, Palm2akap2, Lrpprc, Fzd5, Folr1, Nlgn2, Bkgd,
Abhd17c, Ltap1, Acaa1b, Rab11fip5, Tmlhe, Sostdc1, Snrpel1, Lyplal1, Ugdh, Prlr, Rpl10a, Ranbp1, Picalm, Grn, Plpp2, Bhlhe40, Csad, Tceal8, Banf1, Dab2ip, Hnrnpm, Ldha, Acox1, Rbis, Pacsin2,
Slc7a12, Fam76a, Smad5, Dynll2, Adi1, Ndel1, Rhoc, Uso1, Slc25a25, Srsf5, Cox5a, Jun, Sod1, Glod5, Lsm14a, Cops9, Crem, Gadd45a, Rps10, Cops4, Eif5, Irak1, Arl1, Psmd2, H1f0,
Rbbp7, Etnk1, Tpm2, Slc20a1, Adh1c, Rack1, Bri3, Esd, Klc4, Mrpl43, Slc25a3, Sars1, Gucy1b2, Proc, Tns1, Swi5, Adamts1, Nme3, Rheb, Dsp, Pdia4, Ciao2b, Apoo, Ezr, Gem,
Klk1b3, Rhbdf1, Anpep, Hspa8, Tpt1, Ankrd37, Ankrd13c, Slc27a2, Gclm, Usp2, Tfam, Vamp2, Slc37a4, G0s2, Per1, Hao2, Pts, Slc6a8, Cdv3l1, Coprs, Hnrnpf, Ndfip1, Cd63, Nedd8, Exosc4,
Eci3, Cldn3, Ptgds, Arl6, Ipmk, Slc38a2, Rida, Tmem150a, Atf3, Gp2, Akr1a1, Gpc1, Junb, Ube2b, Rsl1d1, Cyp4a8, Pacc1, Alad, Secisbp2l, Herpud1, Tst, Clcn1, Nudt16l1, Abcb6, Gsta2,
Mmp14, Dst, Pkig, Pecr, Lrp2, Cxcl10, Rps6, Rfk, Arid2, Nr1h4, Zfp36l1, Hspa5, Zfp36, Odc1, Itm2c, Ap2m1, Rpl6, Mccc1, Nus1, Ripk4, Ppp1cb, Mogs, Atp6ap2, Plau, Ctsl,
LOC690109, Tmem134, Ephx2, Slc25a30, LOC103690178, RGD1564906, Retsat, Fahd1, Pllp, Bckdhb, Cox7b

Down-regulated or lower (313):
Aadat, Abhd14b, Acaa2, Acadl, Acadm, Acadvl, Acat1, Acyp1, Adss2, Agxt2, Ahcy, Aifm1, Akr1b1, Akr7a3, Alcam, Aldh3a2, Aldh6a1, Anapc5, Anp32a, Anxa5, Apcs, Arf5, Aspa, Atp5f1a, Atp5f1c,
Atp5f1d, Atp5mc1, Atp5po, Babam1, Bdh2, Bmal1, Bpnt1, Bsg, C13h1orf116, C1qc, Calb1, Calml4, Canx, Cavin3, Ccdc47, Ccl6, Ccn2, Cd302, Cd74, Cdkn2c, Cela1, Ces1e, Cfl1, Chd1l, Chpt1,
Ciapin1, Cib1, Cisd1, Clec4a3, Clp1, Clpx, Cltrn, Cmbl, Cmpk1, Cnn3, Cnot7, Cnot8, Cnpy3, Coa5, Col18a1, Col6a3, Coq7, Cotl1, Cox19, Cox7a2l, Cpeb4, Crat, Crym, Cstb, Ctsh,
Ctss, Cul3, Cuta, Cxcl12, Cxcl16, Cyb5a, Dcxr, Ddc, Ddit4l, Defb1, Dgkg, Dlat, Dram2, Dus1l, Echdc1, Eef2, Eln, Epcam, Eps8, Espn, Etfb, Fads1, Fam20c, Fbp1, Fth1,
Furin, Fxyd2, G6pc1, Gal, Gc, Gclc, Gfm1, Glb1, Gldc, Gnpnat1, Gpx3, Grpel1, Guk1, Haao, Hbs1l, Hipk1, Hmgb2, Hmgn1, Hnrnpk, Hrg, Hsbp1, Hsd17b10, Hspe1, Iah1, Id2,
Idh3g, Igfbp5, Immt, Inmt, Inpp5f, Isyna1, Jtb, Kank1, Kcna2, Kiaa1191, Pnp, Kmt2b, Kmt5a, Lactb2, Lamtor1, Ldhb, Ldhd, Lhpp, Lrpap1, Ltbp4, Lypla1, Lyz2, Macrod1, Map4k3, Marcks,
Mbd3, Mcrip2, Mdh2, Mesd, Mgst1, Micos10, Mif, Mpp1, Mrfap1, Mrpl17, Mrpl9, Mrps16, Mrps7, Msantd4, Msmo1, Msrb1, Mtarc2, Ndrg1, Ndufa3, Ndufa5, Ndufaf8, Ndufb10, Ndufb11, Ndufb7, Ndufb8,
Ndufs2, Ndufs7, Nedd4, Nid2, Ninj1, Nipsnap1, Nisch, Nit1, Nme2, Nnt, Nop10, Nr0b2, Nr2f2, Nudt4, Pabir1, Pah, Papss2, Pbld1, Pcca, Pdia3, Perp, Pfdn1, Pfdn5, Pgk1, Pgrmc1,
Phb2, Plbd2, Plekha1, Pmpca, Pmvk, Pnpla2, Pnrc2, Ppa1, Ppp1r1a, Ppp2cb, Prc1, Prdx2, Prodh2, Prph, Prr13, Psme1, Psph, Pxmp2, Rab17, Rarres2, Rbp1, Ren, Retreg1, RGD1561181, RGD1565157,
Rhoa, Rmnd5a, Rnasek, Rnf10, Rnf5, Rpl12, Rpl29, Rps15, Rps17, Rps19, RT1-Da, Rtl8a, S100a1, S100a4, Sar1b, Scnm1, Scoc, Sdcbp, Sec11a, Selenbp1, Selenop, Septin4, Serf2, Serping1, Sgta,
Shmt2, Slc16a1, Slc17a5, Slc19a1, Slc22a12, Slc22a18, Slc22a2, Slc25a10, Slc25a45, Slc29a3, Slc45a3, Slc4a4, Slco1a1, Slpi, Snn, Snw1, Snx3, Sod2, Son, Sparc, Spop, Spp1, Srsf11, Stard10, Stmn1,
Stmp1, Sub1, Sumo3, Tacr1, Taldo1, Tceal9, Tcp1, Tff3, Thnsl2, Tmbim6, Tmem14c, Tmem176a, Tmem205, Tmpo, Tnc, Tpcn1, Tprg1l, Trim28, Tsc22d1, Tsc22d3, Tuba1b, Tubb4b, Tubb5, Txn1, Tyrobp,
Ubqln1, Ubqln4, UGT1A6, Umod, Unc5a, Upb1, Uqcrc2, Uqcrh, Vil1, Wbp2, Wdfy1, Ypel3, Zfyve21
